CPC013 HEPG2 6H-BRD-K28789065-10.0
Homo sapiens, Enrichr library LINCS L1000 Chem Pert

Set type: genes differentially expressed after treatment with a drug or compound
Resource: https://clue.io/

Up-regulated or higher (67):
- JUN (Jun proto-oncogene, AP-1 transcription factor subunit)
- BBLN (bublin coiled coil protein)
- ZNF783 (zinc finger protein 783)
- FPGS (folylpolyglutamate synthase)
- ZSCAN5A (zinc finger and SCAN domain containing 5A)
- EIF3M (eukaryotic translation initiation factor 3 subunit M)
- BCKDK (branched chain keto acid dehydrogenase kinase)
- PROS1 (protein S)
- NPRL3 (NPR3 like, GATOR1 complex subunit)
- ZWILCH (zwilch kinetochore protein)
- CLEC7A (C-type lectin domain containing 7A)
- FNDC3A (fibronectin type III domain containing 3A)
- ALDOB (aldolase, fructose-bisphosphate B)
- HNF4G (hepatocyte nuclear factor 4 gamma)
- CLN3 (CLN3 lysosomal/endosomal transmembrane protein, battenin)
- CCL18 (C-C motif chemokine ligand 18)
- ZXDB (zinc finger X-linked duplicated B)
- APEH (acylaminoacyl-peptide hydrolase)
- EP300 (EP300 lysine acetyltransferase)
- ZWINT (ZW10 interacting kinetochore protein)
- ADH5 (alcohol dehydrogenase 5 (class III), chi polypeptide)
- GRID2 (glutamate ionotropic receptor delta type subunit 2)
- NUP62 (nucleoporin 62)
- ERG (ETS transcription factor ERG)
- CD40 (CD40 molecule)
- CCR3 (C-C motif chemokine receptor 3)
- CD81 (CD81 molecule)
- ASRGL1 (asparaginase and isoaspartyl peptidase 1)
- CASKIN2 (CASK interacting protein 2)
- ZNHIT6 (zinc finger HIT-type containing 6)
- CDH3 (cadherin 3)
- HLTF (helicase like transcription factor)
- ZSCAN2 (zinc finger and SCAN domain containing 2)
- AMZ2 (archaelysin family metallopeptidase 2)
- PTK2B (protein tyrosine kinase 2 beta)
- CROCC (ciliary rootlet coiled-coil, rootletin)
- CLDN7 (claudin 7)
- ERLIN1 (ER lipid raft associated 1)
- ANKRD12 (ankyrin repeat domain 12)
- BCL10 (BCL10 immune signaling adaptor)
- GLP2R (glucagon like peptide 2 receptor)
- SLC25A13 (solute carrier family 25 member 13)
- ZNHIT2 (zinc finger HIT-type containing 2)
- C5 (complement C5)
- DCTN5 (dynactin subunit 5)
- AMT (aminomethyltransferase)
- KIF5C (kinesin family member 5C)
- ZNF79 (zinc finger protein 79)
- CCL25 (C-C motif chemokine ligand 25)
- CALU (calumenin)
- RBM15B (RNA binding motif protein 15B)
- ABCA6 (ATP binding cassette subfamily A member 6)
- HLF (HLF transcription factor, PAR bZIP family member)
- ABCA5 (ATP binding cassette subfamily A member 5)
- ZXDC (ZXD family zinc finger C)
- ZSCAN18 (zinc finger and SCAN domain containing 18)
- GRM4 (glutamate metabotropic receptor 4)
- PPP1R12B (protein phosphatase 1 regulatory subunit 12B)
- SYNGR3 (synaptogyrin 3)
- CDHR1 (cadherin related family member 1)
- GCAT (glycine C-acetyltransferase)
- EPN2 (epsin 2)
- HDC (histidine decarboxylase)
- ZSWIM1 (zinc finger SWIM-type containing 1)
- TMEM258 (transmembrane protein 258)
- ADCY2 (adenylate cyclase 2)
- LOXL1 (lysyl oxidase like 1)

Down-regulated or lower (27):
BDH2 CARTPT CDC16 CEP164 CPSF7 CRYZ CXCR5 CYP2E1 DTNA GCLC H2BC8 HAVCR1 HTR3A IARS2 KAT8 KRT10 MAP2K2 MEIS3P1 MTMR7 NCR3 NTRK2 PRPF4 SYTL2 WASF3 WWC2
ZZEF1 ZZZ3
